Organism: Homo sapiens
Source: Enrichr library L1000 Kinase and GPCR Perturbations
Set type: genes differentially expressed after knockdown, knockout, mutation or overexpression of the named gene
Resource: https://clue.io/

Up-regulated or higher (300):
AAMP, ABCA4, ABCB9, ABCC9, ACOT11, ACRV1, ADAM30, ADAMTS13, ADAMTS6, ADORA1, AFF2, AGFG2, AGRP, AIRE, AKAP3, ALAS1, ALX3, AMN, AMPD3, ANKLE2, APH1B, APOL5, ARHGEF17, ASIC3, ASMTL-AS1,
ATRX, ATXN7L1, AVPR1A, B9D2, BCL2, BCL2L10, BOK, BRD8, BRF1, BTG4, BTRC, C2CD2, CACNA1B, CACNA1I, CACNG5, CAPN11, CASR, CCDC134, CCDC33, CCDC40, CCDC87, CCDC9, CCT8, CDH22, CDKL5,
CDON, CEP162, CFAP44, CHAT, CHRND, CHRNE, CHRNG, CLDN17, CNNM2, COX17, CRX, CRYBA4, CRYGB, CST8, CYP3A43, DAO, DENND6B, DGCR6L, DKFZP434A062, DNAH17, DNAH6, DOCK5, DOCK6, DPY19L1, DRC4,
DRD2, DTNB, DTX2P1-UPK3BP1-PMS2P11, EDA, EFCAB6, EFCC1, EFR3B, ELP6, EPM2A, FAAP24, FAM90A1, FBXO22, FBXO41, FBXW10B, FFAR3, FGF22, FGF5, FHIP2B, FKBP6, FOXP3, GABRA4, GABRQ, GAS8-AS1, GDF11, GFER,
GGA2, GHSR, GLP2R, GNAT1, GOLGA6A, GPLD1, GPR135, GPR137, GRIK5, GRK4, GSG1, GSN-AS1, H2BC13, HCG4, HEMK1, HMGN5, HNRNPU, HOXC5, HOXD9, HR, HSD17B14, HTR1E, HTR4, IDUA, IFT54,
IFT56, IL23A, INSRR, KCNC4, KCNE1, KIFC3, KIR2DL1, KIR2DS4, KLHL35, KRI1, KRT19P2, KRT36, KRT85, KRTAP5-9, LCMT2, LINC01565, LINC01711, LOC100130741, LOC100287483, LOC400084, LOC729164, LOC92249, LPAL2, LRP2BP, LRRC3,
MAG, MAGIX, MAMLD1, MAP2K7, MAP3K10, MAPK8, MBL1P, MCF2, MCM3AP, MEF2D, MKRN3, MKRN7P, MOCS3, MRE11, MROH7, MTERF4, MYH7B, NCAPH2, NCOR2, NECTIN1, NOP14-AS1, NOVA2, NPFFR1, NPHS1, NRIP2,
NSUN7, NTNG1, NUDC, NUDT7, NYX, OGFOD2, ONECUT1, OPRK1, OPRL1, OR10C1, OR10J1, OR11A1, OR1D2, OR6A2, OSBPL7, PAOX, PDE3A, PDE7B, PDHA2, PDZD7, PEX26, PHEX, PIDD1, PLA2G2E, PLCB2,
PLK3, PMFBP1, PMS2P4, PNLIPRP1, POMT2, PPBPP2, PPP1R37, PPP4R4, PRAMEF12, PRDM9, PRKACG, PRND, PROZ, PTGER1, PTPN14, PVR, RAD50, RAP1GAP, RASGRF1, RBMXL2, RCVRN, RDH8, RECQL5, RGS6, RGSL1,
RHPN1-AS1, RIMS1, RITA1, ROBO4, ROS1, RPS6KA6, RRN3P1, RRP1, RUNX2, RXFP3, S100A5, S1PR2, SARDH, SERPINE1, SHCBP1L, SLC12A4, SLC16A8, SLC18A3, SLC1A7, SLC24A1, SLC25A14, SLC6A13, SLC6A2, SLIT3, SNRNP35,
SOX18, SP3P, SPHK2, SRPK3, SRRT, SSTR1, STAP2, STIMATE, STK10, SYDE1, TACR1, TACR2, TAF7L, TAS2R3, TBC1D29P, TBKBP1, TBX1, TBXA2R, TCP11, TECTA, TERT, TIAL1, TNNI3K, TONSL, TP53BP1,
TPT1P8, TRMT2A, TSGA10, TSKS, TSNAXIP1, TSSK2, TTC22, TUB, UBQLN3, USP29, VPS53, VSX1, WSCD2, YY2, ZC2HC1C, ZC4H2, ZCWPW1, ZFP2, ZKSCAN5, ZNF10, ZNF205-AS1, ZNF235, ZNF358, ZNF471, ZSCAN2

Down-regulated or lower (300):
PREP, DMAC2, HINFP, OR3A2, TBL2, PIK3C3, ZNF576, GPC1, TERF2, CACTIN, XBP1, ZBTB5, ZNF442, DNAJC16, IL17A, SKIC3, RPL13A, TNR, RPL21, GRIP1, OR2F1, GNRH1, CAT, OR2B6, SCN8A,
LPAR4, MCHR1, EXOG, CLDN14, LOC730227, PRRC2B, POU2F1, RAF1, KANK1, SPAG7, QRICH1, CADPS, CDC14B, MED31, RPS24, ACO2, P2RY1, RPL27, OSBP, RPL23A, MBD2, CBLC, DHX35, RSU1, NIPSNAP2,
OCLM, BTBD2, RGR, PPIA, PTPN9, RPLP1, TBX6, RPS27, TSC1, PCSK7, EMC1, HUS1, CRHR2, AP3S2, ST6GAL1, HIVEP1, ARPP19, NMT1, F2RL3, CINP, TEX41, SNRNP27, ERAP1, SCAI, SOS2,
YY1, HSD17B1, LOC145678, PREB, TUBB1, LARS2, SMAD5-AS1, RPS18, GMEB1, GLT8D1, PARP1, ICOSLG, HTR7P1, MRPS18C, RHOQ, PLA2G3, HABP4, THPO, PGRMC1, OBP2A, PHF8, MYCL, RPL5, MAGEC3, TRAF6,
RPS16, TIMM9, LHCGR, EMILIN2, HNRNPA3P1, MIEF1, MFNG, OR1A2, MMP26, SNTB2, DUSP14, PPARA, SCNN1G, ATP2C1, RREB1, FEM1B, HMGCR, OR12D2, KHDRBS2, SEC13, SYN3, ZNF35, LOC100131825, PAX4, ZBTB7B,
KRT35, MTNR1A, GRIN2B, DIAPH2-AS1, MMP27, SP2, FYN, WDR48, DOLPP1, SEL1L, TCF3, RPL32, RPL41, CENPO, CABP2, GLI3, SHANK2, EPHA3, MARCHF6, FBXO42, APTX, RPL7A, MORC1, PRO2964, C2CD2L,
NAGA, ERP44, COX16, RPL9, CHN1, LINS1, CYP2A7P1, SOX2, FAM20B, OR1E1, CIITA, LBX1, IL3, PTTG2, NENF, CDC20, COX10, SLC22A17, AGFG1, THAP11, SLC39A9, VPS13D, HDGF, CNDP2, PIAS4,
CCDC82, ACAP2, MPIG6B, TCF20, ERG28, PRUNE1, LY6G6E, LZTS1, BCL9, HOXA2, GP6, SEC22A, GPALPP1, KIAA1549L, MIER2, RPL37, ZNF221, CDYL, NTN1, DIS3, DTWD1, EDEM3, SUV39H2, BMP8B, ADAM3A,
PAPOLG, ADAM12, DSTYK, HCN4, TINF2, CLSTN1, RPS15, SEMG1, PCYT1A, LIN7B, FOXD2, HIF1A, CACNA1E, PRPF39, TSFM, GOLGA1, ZCCHC4, PAX3, ROR2, ATG12, ANXA7, LILRA5, MUSK, GPR107, ZNF639,
NPPC, ZSCAN32, ARHGEF12, PCDH11X, H3-4, MTERF3, MAN1A2, SHOX2, RPL28, EEF1A1, USP46, TMCO1, PDE11A, ASTN1, LRRC14, LILRP2, MIR600HG, SLITRK2, TTLL5, HMG20A, RPS3A, RBM12B-AS1, SPTLC2, ATF6, TTC23,
DNAJC11, TMED10, MC5R, ATG5, ZNF76, ZNF770, CADM3, NRAS, KCNV1, OPA1, PDE12, GDAP2, AREL1, NIPSNAP1, RORB, TRIM62, DCAF13, FAM149B1, SHMT1, LILRA1, TNKS, TM2D1, OR2B2, CD86, LRRC41,
TBX5, HDAC6, VENTX, GOSR2, PISD, ARHGAP1, LRRC8B, RAB14, VIPR2, COPA, LILRB2, GABRG3, B4GALNT1, FLJ13224, TOB2, WIPF2, ADCY10, YES1, CADM4, SMAD9, EEF2KMT, BLTP3B, VPS28, RPS13, FOXD3

Gene set: MARK4 knockdown 96h A375
